Organism: Mus musculus
Source: Enrichr library Gene Perturbations from GEO
Set type: genes differentially expressed after knockdown, knockout, mutation or overexpression of the named gene
Resource: http://www.ncbi.nlm.nih.gov/geo/

Up-regulated or higher (310):
Cdh13, Lpl, Mzb1, Trgv6, Gpr141b, Lgi2, Zfp873, Slc38a11, Pdk4, Zfp991, Reg3g, Ighv1-72, Raet1b, Tgfbr1, Cyp4a12a, Tspan1, Or5w1, Vnn1, Muc20, Sla, Lemd1, Klra17, Cldn10, Lypd8l, Mastl,
Nsun7, St8sia6, Cd86, Sptssb, Naip5, Peg3, Igkv8-19, Prmt8, Klhl38, Plat, Mmp8, Abhd12b, Cxcl13, Gpd1, Xlr, Mcub, Bub1b, Ccl17, Adamdec1, Fbp2, Snord58b, Krt79, St6galnac1, BC018473, Naaladl2,
Lrg1, Or7e176, Hyal2, Ly6d, Prelid2, Mfsd2a, Rpl34, Gm3579, Scarb2, BC005685, Klrb1a, Pld1, Pcdh20, Cd96, Sftpd, Defa6, Slc30a6, B3gnt3, Fbxw24, Kcnrg, Zfp987, Or6c206, Odc1, Trp53inp1, P2ry10,
Malt1, Alkbh6, Churc1, Htr2c, Fkbp5, Irf7, Mela, Iigp1c, Msln, Slc6a2, Dtd2, Gga3, Igkv6-23, Resf1, Akr1c14, C77370, Rpl34-ps1, Hmgcs2, Steap4, Ifi27, Tmem45b, Fuca1, Grp, St6galnac2, Ltf,
Cnga2, Prss30, Cldn1, Ctla2b, Edn1, Gprc5b, Aoc1, Mir669b, Ighm, Atp9a, Tmem126b, Crnde, Potefam3a, Zfp951, Trim29, Cyp4a12b, Gpr171, Tmc5, Lbp, Sult1d1, Gdpd1, Serpine1, Rgs1, Oxsm, Ccne2,
Wfdc2, Fam216b, Gdpd3, Haao, Zfp125, V165-D-J-C mu, Gmnc, Clec4a3, Itgae, Nlrc4, Bckdhb, F7, Mrc1, Oas2, H2ac4, Dmbt1, Ptgs1, Ctla4, Noxa1, Casp4, Vmn2r71, Atp10a, Cytip, Umod, G2e3,
Alkal1, Il10ra, Six1, Chad, Stk33, Cd177, Slc5a1, Slc13a2, Mid1, Gpr33, Ccdc190, Ccl28, Ccr2, Cysltr2, Ifi202b, Tasl2, Slc28a3, Hif3a, Slc6a20a, Ear1, Il23r, Gnat3, Cd209a, Cecr2, Doc2b,
Lhfpl3, Camk2b, Scgb3a2, Gpr82, Dcstamp, LOC637260, Pisd-ps3, Orm1, Itga7, Slamf6, Or10aa3, Cd59a, 6430706D22Rik, Nlrp1c-ps, Derl3, Pigp, Gstm6, Ttc14, Zfp938, Zfp992, Mbd1, Cd302, G730007D18Rik, Ankfn1, Gpr137b,
Csta2, Bin2, Golm2, Nnt, Pdlim3, Il18, Lrp2, Muc4, Fgf2, Mki67, Lgals6, Ighv1-26, Sympk, Rnase6, Raet1e, Itgbl1, Gm10509, Pigr, Rida, Psca, Ctse, Orm2, Phex, Chi3l1, Oas1a,
Snord35a, Itih4, Tff2, Gm4924, Serpina3f, Agr2, Fabp1, Rasgef1b, Aspn, Apod, Havcr2, Ankub1, Trgv4, Tlr13, Trgv1, Lpin1, BC051142, Fv1, Nek2, Ankrd63, Or6c66, Raet1a, Igkv8-30, Fxyd3, Fcer1g,
Clca2, Ccn3, Srp54c, Scp2, Vnn3, Proz, Fcamr, Lypd2, Ms4a4a, Slco1a5, Gda, Cmc1, Csf2, Slc27a2, Fam3d, CLCA4, Clca1, Wfdc10, Cyp4f18, Muc13, Stc1, Zfp534, Clec4n, Disp2, Stbd1,
Ly6i, Negr1, Trgv2, Pglyrp1, Slc10a5, Adgb, Oosp1, LOC435333, Csrnp1, Ddit4, Cacna1h, Igkv4-91, Lox, Ndst4, Vti1a, Tent5c, Lrrc26, Rgs5, Muc5b, Sfi1, Cfb, Wdr72, Abhd17b, Igh-VX24, Cbr1,
Ccn2, Slc5a9, Plod1, Pim1, Tmem212, Atp1a4, Gp2, Ptpn22, Adam28, Serpinb5

Down-regulated or lower (290):
2310007H11Rik, 3110053B16Rik, 4930578G10Rik, 9930012K11Rik, A330023F24Rik, Aass, Abca17, Ablim3, Acacb, Actc1, Actn2, Adam3, Adck1, Alox15, Alpk1, Angptl2, Ankrd33b, Ano3, Anxa8, Apobec3, Arg1, Arhgap20, Arhgap28, Arhgap42, Arhgef15,
Arln, Arsj, Art2b, Asah1, Atf3, Atp10d, Atp1a2, Atp5f1e, B930036N10Rik, BC023105, Bpifa1, Bpifb5, Bpnt1, C1qtnf12, Cap2, Casq2, Cbx7, Ccl11, Ccl24, Ccnb1ip1, Ccr3, Cd209g, Cd300ld, Cd300lg, Cd3g,
Cdc42ep2, Ces1g, Ces2g, Cfap96, Chil4, Ciapin1, Ckmt2, Clca1, Cldn34c1, Clec1b, Clec4b1, Cmbl, Col6a5, Colq, Corin, Cox7a1, Cox8b, Cpq, Ctnnd2, Cuedc1, Cxcl12, Cyb5r4, Cybrd1, D630029K05Rik, D730005E14Rik,
Dhrs7c, Dlc1, Dll4, Dnah8, Dnajb1, Ehd3, Eif3l, Elapor2, Entpd4, Epb41l3, Erdr1x, Exd1, F830212C03Rik, Fabp3, Faim2, Fam107a, Fblim1, Fcgr3, Fgfr4, Fndc1, Fpr1, Fxyd1, Fzd6, G530011O06Rik, Gatm,
Gbp2b, Gclc, Gja4, Gja5, Glb1l2, Glo1, Glrb, Glycam1, Gm10484, Gm3892, Gm3893, Gnb4, Gpn2, Gpnmb, Gprc6a, Gzmk, H2bc21, H60a, H60b, Hal, Hamp, Hcn1, Hdac1, Hey1, Hmox1,
Hsd17b7, Hspa1b, Hspb6, Hsph1, Hykk, Ifi208, Ifi209, Ifi213, Ifi44l, Igf1, Igh-VJ558, Ighg3, Igkv19-93, Igkv6-15, Il1a, Kcnj3, Klk1b22, Klrb1b, LOC100048884, Lrat, Lrrc9, Mb, Mcpt1, Mcpt2, Mfap2,
Mir146, Mir17hg, Mlh1, Mlip, Mmp12, Mtmr9, Mup2, Mup20, Mup3, Mup7, Myct1, Myh6, Myh7, Myl4, Myl7, Mylk4, Myom2, Myoz2, Ndufa2, Neto2, Ngp, Nkain1, Npffr2, Nppa, Nptx1,
Npw, Nrep, Nuak1, Nupr1, Nxpe2, Nxpe4, Id3, Or6s1, Osgin1, Palmd, Paqr3, Pcdh12, Pcdh18, Pcdhb9, Pde5a, Pdgfb, Pdpn, Phlda3, Plac9, Pln, Plvap, Rbp4, Pon1, Ppbp, Ppp1r14a,
Ppp1r3c, Prickle1, Prkd2, Procr, Prr5l, Prxl2c, Ptgfrn, Pttg1, Pygm, Rab6b, Rasgef1a, Rbp1, Retnla, Riok2, Rnase2a, Rnls, Rpp14, Rsl1, Rtl8a, Sap30l, Scarna13, Scel, Scgb1c1, Scn3a, Scube2,
Sdhb, Septin4, Serinc2, Sfn, Spp1, Sh2d1b1, Slc22a22, Slc38a5, Slc4a4, Slc7a11, Slc7a8, Smad7, Snca, Snora3, Snord116, Sox11, Sox18, Sox7, Spink5, Sprr2a1, Sprr2a2, Mucl2, Srpx2, Srxn1, Sstr4,
St6galnac5, Stard6, Steap3, Stmn2, Svep1, Syt15, Taf7, Tas2r143, Tbx20, Tcea3, Tcf21, Tm4sf19, Tmem182, Tmem254, Tnfrsf10b, Tnfrsf19, Tnfsf10, Tnnc1, Tnni3, Tnnt2, Trim12a, Trim30d, Trmt10a, Tspan18, Ttn,
Tubb1, Tubb4a, Unc5a, Usp17ld, Vldlr, Wfdc8, Wnt2, Xpnpep2, Zfp39, Zfp429, Zfp456, Zfp87, Zfp874a, Zfp874b, Zfp979

Gene set: Vldlr KO mouse GSE55247 sample 2777
Study: GSE55247
